Organism: Homo sapiens
Source: Harmonizome dataset DeepCoverMOA Drug Mechanisms of Action
Set type: drug perturbation
Association: gene-small molecule associations by differential expression of gene following small molecule perturbation
Measurement: protein expression by mass spectrometry

High expression (100):
KSR1 JUN HNRNPU MYORG CASTOR2 MT2A PRXL2C KIF26A TXNDC11 TRIM8 CACHD1 SLC22A5 RNF41 TMEM200A TAF4B MNT ZNF48 MARVELD3 PABPC1 SERINC1 FANCE TATDN2 MAN2A2 SPIN4 TBC1D12
PRR3 SPRYD3 CRYM MB21D2 PRMT9 TBC1D1 ETHE1 TRIM62 PEX7 EWSR1 SETD6 ECM1 FBXO17 SPIRE1 OSER1 RBX1 NPRL3 ZC4H2 CBR4 N4BP2L2 ZER1 SSH2 COMTD1 RBPJL ING1
LYSMD3 ONECUT2 PTTG1 RGS3 CSNK1A1L SLC11A2 SAC3D1 UBE2Q1 ZMIZ2 ZCCHC14 ADAT2 WDR59 SSR3 RBBP8 H2AC18 PWWP2B PALB2 CARD19 DECR2 MINDY4 JMY SPHK2 PDE4A SEC22A SMPD1
HLA-E USP38 MARCHF7 TFPI RXRA SOX13 RFTN1 C2orf76 BLOC1S3 MIER2 ADARB1 ATG13 CISD3 TMEM160 CA8 PEDS1 PIP RPL18 DNAJC30 MACF1 C8orf33 CDCA7 B9D1 DENND5B ARMC5

Low expression (99):
KLHL23, ERICH5, WASHC2C, NCOA7, ATG4A, MCFD2, MIS12, CRAT, CNKSR1, YAP1, TIMM8A, CHCHD4, CD99, RNF138, IPO13, APOBEC3G, GLRX, PTBP1, TMSB10, ADPRH, ZC3HAV1L, ATXN3, PFDN1, TSTD1, MARCHF6,
XTBD1, ARID4A, CALM2, MXRA7, WASHC3, CYTH2, ERH, ALDOA, NUCB1, ADIRF, ENPP1, TIMM9, PFDN5, PTGES, PTPRU, NENF, MED8, C6orf47, RPLP2, GON7, GID8, UBQLN1, COMMD3, FZD1, NIBAN1,
MYLK, BSDC1, PIGA, PLIN2, GJC1, DBI, BANF1, MRPL50, SLC16A10, AP1S2, PAIP2, C5orf34, KIF18B, BCAS2, CLTA, MYL3, RPLP1, MED30, EEIG2, ADCY10, PAQR4, SYCP1, RTRAF, POLK, DCP2,
UGCG, NEU3, C19orf25, GCSH, CDA, PTPN13, SYAP1, NRIP1, PHACTR2, STARD3NL, R3HDM2, ATP5PF, CELSR1, SEPSECS, ZFYVE9, TCF7L2, COP1, NR1D2, POLL, LGALS1, NFU1, NAGA, CERS5, ABHD3

Gene list: Actonel
Link: https://pubchem.ncbi.nlm.nih.gov/compound/4194514
